Organism: Homo sapiens
Source: Enrichr library LINCS L1000 Chem Pert
Set type: genes differentially expressed after treatment with a drug or compound
Resource: https://clue.io/

Up-regulated or higher (83):
AASS ABCA4 ABCC3 ABLIM1 ADH5 ADSS2 ALDH6A1 APBA1 APC APC2 APEH APOC1 ARHGAP35 ASMTL ATXN7L1 BABAM2 BIRC2 BMP10 BRAP BTD C19orf53 CAPRIN1 CCDC144A CD55 CEP76
CILP CLDN7 CLEC4A COLGALT2 COPZ2 COQ8A CORIN CPD CPS1 CYP4F11 DCAF11 DECR1 DHRS7 DMPK DMWD DPF2 EPB41L1 EPOR EPS8L2 ERAL1 EZH2 FAIM FBXL12 FGF14 FLJ42627
FLNA FOXG1 GADD45B GHR GRN GTF2H3 GYG2 HFE IKBKB KDM3A KIF2C KIR2DS5 MAPKBP1 NALF2 NOSIP OXA1L PAX4 PLCE1 PPP1R17 PSEN1 PTK2B RFX5 RHOV RNH1 SIRT3
STAMBP TCP11L1 TLCD3A TRIM13 TRPM3 ZC3H7B ZWILCH ZWINT

Down-regulated or lower (39):
- ZNHIT3 (zinc finger HIT-type containing 3)
- ATRX (ATRX chromatin remodeler)
- KRIT1 (KRIT1 ankyrin repeat containing)
- UCP3 (uncoupling protein 3)
- OR10J1 (olfactory receptor family 10 subfamily J member 1)
- IDS (iduronate 2-sulfatase)
- IPO9 (importin 9)
- KIF18B (kinesin family member 18B)
- ATP2A3 (ATPase sarcoplasmic/endoplasmic reticulum Ca2+ transporting 3)
- FBXO7 (F-box protein 7)
- EXOSC4 (exosome component 4)
- ZNF787 (zinc finger protein 787)
- DECR2 (2,4-dienoyl-CoA reductase 2)
- OGT (O-linked N-acetylglucosamine (GlcNAc) transferase)
- NRXN2 (neurexin 2)
- CCL5 (C-C motif chemokine ligand 5)
- CMAS (cytidine monophosphate N-acetylneuraminic acid synthetase)
- KCNK5 (potassium two pore domain channel subfamily K member 5)
- TM4SF1 (transmembrane 4 L six family member 1)
- ZYX (zyxin)
- ZNHIT6 (zinc finger HIT-type containing 6)
- ZSCAN12 (zinc finger and SCAN domain containing 12)
- ZNF783 (zinc finger protein 783)
- ZSCAN16 (zinc finger and SCAN domain containing 16)
- EHMT1 (euchromatic histone lysine methyltransferase 1)
- LHX1 (LIM homeobox 1)
- ZZEF1 (zinc finger ZZ-type and EF-hand domain containing 1)
- CCHCR1 (coiled-coil alpha-helical rod protein 1)
- TMPRSS3 (transmembrane serine protease 3)
- MARS1 (methionyl-tRNA synthetase 1)
- ATP6V0A1 (ATPase H+ transporting V0 subunit a1)
- SMYD3 (SET and MYND domain containing 3)
- ZNF79 (zinc finger protein 79)
- BRD3OS (BRD3 opposite strand)
- ITGB5 (integrin subunit beta 5)
- AGTR2 (angiotensin II receptor type 2)
- NR3C1 (nuclear receptor subfamily 3 group C member 1)
- AKAP13 (A-kinase anchoring protein 13)
- ZNHIT2 (zinc finger HIT-type containing 2)

Set: CPC002 HCC515 6H-palda-10.0
